LJP005 HA1E 24H-dasatinib-1.11
Homo sapiens, Enrichr library LINCS L1000 Chem Pert

Set type: genes differentially expressed after treatment with a drug or compound
Resource: https://clue.io/

Up-regulated or higher (84):
- A2M (alpha-2-macroglobulin)
- ALDH3A2 (aldehyde dehydrogenase 3 family member A2)
- APLP1 (amyloid beta precursor like protein 1)
- APOL1 (apolipoprotein L1)
- BCL11A (BCL11 transcription factor A)
- BEX3 (brain expressed X-linked 3)
- BEX4 (brain expressed X-linked 4)
- BST2 (bone marrow stromal cell antigen 2)
- BTN3A2 (butyrophilin subfamily 3 member A2)
- C1RL (complement C1r subcomponent like)
- CA11 (carbonic anhydrase 11 (inactive))
- CAMK2N1 (calcium/calmodulin dependent protein kinase II inhibitor 1)
- CD302 (CD302 molecule)
- CD44 (CD44 molecule (IN blood group))
- CDKN1A (cyclin dependent kinase inhibitor 1A)
- CEBPB (CCAAT enhancer binding protein beta)
- CEBPD (CCAAT enhancer binding protein delta)
- CFI (complement factor I)
- CHGB (chromogranin B)
- CNPY3 (canopy FGF signaling regulator 3)
- COL3A1 (collagen type III alpha 1 chain)
- CP (ceruloplasmin)
- CXADR (CXADR cell adhesion molecule)
- CYB561 (cytochrome b561)
- DDIT4 (DNA damage inducible transcript 4)
- DHRS3 (dehydrogenase/reductase 3)
- DPYD (dihydropyrimidine dehydrogenase)
- ECH1 (enoyl-CoA hydratase 1)
- EPB41L1 (erythrocyte membrane protein band 4.1 like 1)
- ETV1 (ETS variant transcription factor 1)
- FBLN1 (fibulin 1)
- GALC (galactosylceramidase)
- GALNT12 (polypeptide N-acetylgalactosaminyltransferase 12)
- GLRX (glutaredoxin)
- H4C3 (H4 clustered histone 3)
- HLTF (helicase like transcription factor)
- HMGB3 (high mobility group box 3)
- HMGN3 (high mobility group nucleosomal binding domain 3)
- HOXA5 (homeobox A5)
- ID1 (inhibitor of DNA binding 1)
- ID2 (inhibitor of DNA binding 2)
- KIF20A (kinesin family member 20A)
- LETMD1 (LETM1 domain containing 1)
- LIMCH1 (LIM and calponin homology domains 1)
- LMO3 (LIM domain only 3)
- LMO4 (LIM domain only 4)
- LY6E (lymphocyte antigen 6 family member E)
- MAN1C1 (mannosidase alpha class 1C member 1)
- NBEA (neurobeachin)
- NELL2 (neural EGFL like 2)
- NFASC (neurofascin)
- NR4A2 (nuclear receptor subfamily 4 group A member 2)
- PAN2 (poly(A) specific ribonuclease subunit PAN2)
- PBX1 (PBX homeobox 1)
- PCP4 (Purkinje cell protein 4)
- PLAAT4 (phospholipase A and acyltransferase 4)
- PLEKHA5 (pleckstrin homology domain containing A5)
- PNMA2 (PNMA family member 2)
- PNMA8A (PNMA family member 8A)
- PRDX2 (peroxiredoxin 2)
- PRKAR2B (protein kinase cAMP-dependent type II regulatory subunit beta)
- PSMB8 (proteasome 20S subunit beta 8)
- RFC5 (replication factor C subunit 5)
- RGS2 (regulator of G protein signaling 2)
- RNASET2 (ribonuclease T2)
- S100A8 (S100 calcium binding protein A8)
- SALL2 (spalt like transcription factor 2)
- SCG5 (secretogranin V)
- SCGB2A1 (secretoglobin family 2A member 1)
- SCPEP1 (serine carboxypeptidase 1)
- SEZ6L2 (seizure related 6 homolog like 2)
- SNAP25 (synaptosome associated protein 25)
- SPTSSA (serine palmitoyltransferase small subunit A)
- STOM (stomatin)
- SULT1A1 (sulfotransferase family 1A member 1)
- TBC1D31 (TBC1 domain family member 31)
- TESC (tescalcin)
- TFPI2 (tissue factor pathway inhibitor 2)
- TMEM47 (transmembrane protein 47)
- TMT1A (thiol methyltransferase 1A)
- TOB1 (transducer of ERBB2, 1)
- TRIM14 (tripartite motif containing 14)
- TRIM2 (tripartite motif containing 2)
- TUSC3 (tumor suppressor candidate 3)

Down-regulated or lower (105):
ACOT9, ACSL1, AK4, AREG, AZGP1, CAV1, CAVIN1, CCL2, CCR7, CD59, CDA, CFLAR, CHSY1, CLIC3, COL1A1, COL5A1, COL9A3, CRIM1, CYP51A1, CYTIP, DDX21, DHCR7, DLX2, DSG1, DSP,
EDN1, EFNB2, EGF, EIF1AX, ELOVL2, EPHB2, FABP5, FASN, FDFT1, FILIP1L, FKBP14, FLG, FLNB, FOXO1, HMGCR, HMGCS1, IER3, IGFBP3, IGHD, IGHM, IGKC, IGKV1-5, IGKV4-1, IGLJ3, IGLV3-19,
IL32, INHBA, INSIG1, ITGA5, ITGB1BP1, JCHAIN, KLK6, KNG1, KRT1, KRT10, KRT14, LDLR, LIMA1, LMCD1, LORICRIN, LSS, LTBP2, MET, MGLL, MICALL1, MOK, MSMO1, MYB, NCF2, NUP98,
OXTR, PAICS, PDGFA, PDZK1, POU2AF1, PRSS23, RAB11FIP1, RAB32, RHOC, RIOX2, RRAGD, RRAS2, RSU1, S100A2, SCD, SCGB2A2, SERPINE1, SFN, SH3BP4, SLC2A1, SQLE, STK10, STK26, TPM1, TPM4,
TRAF1, TUBB2A, UAP1, WDR1, XBP1
